CPC009 A549 24H-BRD-K72817452-10.0
Homo sapiens, Enrichr library LINCS L1000 Chem Pert

Set type: genes differentially expressed after treatment with a drug or compound
Resource: https://clue.io/

Up-regulated or higher (73):
ZNF862, DIPK2B, FGA, HUNK, KBTBD11, ABHD6, ZXDC, TAF7L, CEBPZ, HINT1, HCN2, LOC100499177, ZWINT, FEN1, PPP6R1, ZWILCH, DPYSL4, NRXN2, ITGB2, ZSWIM1, AGL, CETN3, COLEC12, NOL7, RPAIN,
ZSCAN18, KERA, RENBP, ETS1, LAG3, APEH, COLQ, ZSCAN2, KIRREL1, CLCNKB, PIGF, ULK2, MIA2, ZXDB, ALDH1A3, ATXN10, CEP68, PATJ, APMAP, BMP8A, GLRX, TJAP1, ENSA, NPM1, GNG5,
EPHA3, CHERP, SOS2, FAM234B, CD40, VIPAS39, ENPP1, PCBD1, ADAMTS8, COL14A1, RBPMS, NPRL3, ARF6, NPR1, BAZ2A, ZSCAN5A, CLU, ITIH3, OR10J1, ADRA1A, GABPB1, IL16, FZD2

Down-regulated or lower (92):
ABCG1, ACAT1, ACAT2, ACHE, ACOX1, ACSL5, ADCY2, ADM, ADRB2, AGPAT1, ALOXE3, ANK2, AP1S1, AP1S2, APOE, ARFGEF1, ATF4, ATF7IP, AVPR1A, BACE2, BCAN, BHMT2, BLVRA, BOP1, BTK,
CALCB, CASKIN2, CASP3, CCHCR1, CCL5, CHD7, CHI3L1, CHN2, CHRNG, CLDN18, COASY, COL4A1, COPZ2, CPNE6, CRHR1, CTTN, CXCR4, CYB5B, CYP2R1, CYP2W1, DLGAP1, DPT, DUSP7, DYNLL1, DYRK1B,
EHMT1, EIF5A2, FAM215A, FBN1, FDFT1, FST, GABBR2, GFER, GTSE1, GYG2, GYPA, H2AP, HK1, HMBS, HMGCS1, INPP1, IVD, KHDC4, LAMA3, LIN7A, LSR, MAMLD1, MTCL1, NALF2, NFE2L2,
NPRL2, OXCT1, PGRMC1, PLXNA1, PPIG, PRB1, PRKAR1B, PSME2, PSME3IP1, RBM15B, REX1BD, TCERG1, TMEM109, TPD52L2, UFM1, VAT1, ZNF586
